CPC002 HA1E 6H-anisomycin-10.0
Homo sapiens, Enrichr library LINCS L1000 Chem Pert

Set type: genes differentially expressed after treatment with a drug or compound
Resource: https://clue.io/

Up-regulated or higher (234):
AASS, ABCA5, ABCA6, ABCF2, ADAMTS7, ADCYAP1, ADRA2A, ADRA2B, ADRB1, AKR1B1, ALDH3A1, ALDH7A1, AMDHD2, ANGPTL2, ANKRD10, ANKRD17, ANKRD6, ANP32A, AP2S1, APOE, APOO, AQP1, ARG2, ARHGAP33, ARHGAP35,
ARID5B, ARL6IP1, ARMH3, ARPC4, ARSD, ATAD3A, ATG9A, ATP11A, ATP1A1, ATP2B1, ATP2B3, ATP2C1, ATPAF2, ATXN2L, ATXN7L1, AURKA, B4GALT3, BAG4, BAHCC1, BAIAP2, BAP1, BCLAF1, BIN2, BLVRB, C11orf71,
C6orf62, CA14, CA4, CACNG4, CACNG5, CALU, CARMIL1, CASP10, CBX3, CCDC22, CCDC59, CCL18, CCL25, CCND2, CCNT2, CCR9, CD4, CD44, CD6, CDC40, CDC45, CDKN1C, CENPF, CEP104, CEP83,
CERS4, CFH, CHRM3, CIAO3, CLDN7, CLN8, COBL, COL1A1, COPZ2, CREB3L1, CREM, CSTF2T, CYP3A7, DCT, DHRS12, DKK3, DNAAF2, DPM2, DRG1, DYRK2, DYSF, ECH1, EED, EFHD1, EGFR,
EHD2, EHD3, EI24, EIF1AX, EIF4EBP2, ELF5, EMC7, EN1, EPHA3, ERAP1, ESR1, EVL, EZH2, F7, FAIM, FAM149B1, FAM153A, FAM174C, FBXL12, FBXO9, FCHSD2, FGF5, FOLH1, FOXC2, FOXF1,
FRY, FUT3, FUT6, FZD3, FZD8, GABRB3, GABRG2, GALNS, GARRE1, GCAT, GCFC2, GGA2, GIN1, GNAT1, GPC1, GPR107, GPR22, GREM2, GRIN2A, GRM5, GYPA, GZMA, H2AC11, H2BC4, H4C4,
HCFC2, HDAC6, HEMK1, HNF4G, HNRNPAB, HOMER2, HOPX, HS2ST1, HSPB1, IRF5, ITPR1, JPT2, KCNK1, KCNK5, KIF2C, KIF5C, KLRC3, LAMA2, LAMB1, LAMB4, LAP3, LINC00597, LMCD1, LOXL3, LRPAP1,
LSM14A, MYOZ2, NABP1, NALF1, NEDD4L, NFIB, NOS3, NOTCH1, NOX4, NPAS1, NPHP4, NPM1, NR1H2, NR4A1, ODR4, OGFRL1, OSGIN1, P4HA2, P4HTM, PAGR1, PAN2, PCDHGA11, PCK2, PHKB, PKP3,
PNP, POLR1C, PPIL2, PPP1CC, PRCP, PRKAG2, PSMD9, PWP1, RAB3GAP2, RAD50, RALA, RASA1, RBMS1, RBPMS, REG1CP, RGS2, RMC1, RNF167, SH3BP5, SLC35A1, SLC37A4, SMNDC1, SORBS3, SPR, SYK,
TAF1A, TOR1AIP1, TRAM2, UBE2C, UBQLN2, UGCG, UTP14A, WASHC3, ZC3H7B

Down-regulated or lower (144):
ADH5, RAB3GAP1, H2AZ2, PSMC6, GTPBP8, RSU1, LAMB4, ALDOB, FAM135A, PDIA5, ACAA1, FZD9, ANGEL2, FKBP14, CASC3, BGN, GNG11, COX5A, RAF1, ATP6V0A2, CNPPD1, EML3, DDX3X, RNPS1, C2orf68,
COTL1, APBB2, HFE, TSPAN3, INF2, PRUNE1, CFTR, IGHM, AJAP1, PLEKHH3, BLNK, GZMK, TM2D3, TANC2, PHKA1, ALDOA, KANSL1L, DNMBP, CHKA, BLOC1S1, DLGAP4, CORO2B, MELK, RECK, IGF2R,
KPNB1, SLC38A6, CTH, CD8A, P2RY2, SHLD2, HHEX, ZSCAN18, MNAT1, ZNF783, ERC2, EZR, ACTN1, JMJD7, DAXX, RETREG2, OR10J1, ACTL7A, TIMCC, CALY, FUBP1, CLEC1B, CTNNA1, TP53BP1, ABI2,
MAPKAPK2, APEH, FOXM1, TALDO1, OGT, CD86, EPS8L2, KNG1, CNTNAP1, LYRM1, BRD3OS, GPRASP1, HSD17B12, CDH3, PWP1, CRYBB1, H2BC8, ZNF593, ADCY1, NUS1P3, AKAP10, CUL4B, HDLBP, DACH1, DOK4,
HSPH1, CD74, HNRNPDL, DOCK6, RFX5, TSEN2, ZSCAN2, ADORA3, ASB8, AMOT, IL6, TMEM258, ZNHIT2, FLAD1, COL8A1, CRB1, CEP97, ING1, CRY2, C13ORF41, ADD3, FAM182B, ZNF407, NAV2, GGA1,
ZNHIT6, ATP8B2, CYP2E1, DBR1, ASPN, CBR1, AHSA1, AIMP2, DHRS2, DICER1, CENPC, FASTKD1, HOXD12, NUP133, CYP2C9, KIT, HESX1, NOLC1, KDELR2
